# LJP009 PC3 24H-QL-XI-92-10

Organism: Homo sapiens
Source: Enrichr library LINCS L1000 Chem Pert
Set type: genes differentially expressed after treatment with a drug or compound
Resource: https://clue.io/

Up-regulated or higher (77):
- ABCC3 (ATP binding cassette subfamily C member 3)
- ADD3 (adducin 3)
- AKR1C2 (aldo-keto reductase family 1 member C2)
- AQP3 (aquaporin 3 (Gill blood group))
- BAMBI (BMP and activin membrane bound inhibitor)
- BHLHE41 (basic helix-loop-helix family member e41)
- BZW2 (basic leucine zipper and W2 domains 2)
- CA2 (carbonic anhydrase 2)
- CCDC92 (coiled-coil domain containing 92)
- CD24 (CD24 molecule)
- CFD (complement factor D)
- CHI3L1 (chitinase 3 like 1)
- CLU (clusterin)
- COL14A1 (collagen type XIV alpha 1 chain)
- COL9A3 (collagen type IX alpha 3 chain)
- CSTA (cystatin A)
- CXCL13 (C-X-C motif chemokine ligand 13)
- CXCL8 (C-X-C motif chemokine ligand 8)
- CYBA (cytochrome b-245 alpha chain)
- DNAJB2 (DnaJ heat shock protein family (Hsp40) member B2)
- DNAJB9 (DnaJ heat shock protein family (Hsp40) member B9)
- DNAJC6 (DnaJ heat shock protein family (Hsp40) member C6)
- GLS (glutaminase)
- GSN (gelsolin)
- HMOX1 (heme oxygenase 1)
- IGFBP3 (insulin like growth factor binding protein 3)
- IGHD (immunoglobulin heavy constant delta)
- IGKC (immunoglobulin kappa constant)
- IGKV1-5 (immunoglobulin kappa variable 1-5)
- IGL (immunoglobulin lambda locus)
- IGLJ3 (immunoglobulin lambda joining 3)
- IGLL3P (immunoglobulin lambda like polypeptide 3, pseudogene)
- ITM2C (integral membrane protein 2C)
- JCHAIN (joining chain of multimeric IgA and IgM)
- KRT19 (keratin 19)
- KRT8 (keratin 8)
- KYNU (kynureninase)
- LCN2 (lipocalin 2)
- LXN (latexin)
- LYZ (lysozyme)
- MXI1 (MAX interactor 1, dimerization protein)
- MXRA5 (matrix remodeling associated 5)
- NDRG1 (N-myc downstream regulated 1)
- NIBAN1 (niban apoptosis regulator 1)
- NRIP1 (nuclear receptor interacting protein 1)
- NUPR1 (nuclear protein 1, transcriptional regulator)
- PEG10 (paternally expressed 10)
- PHLDA1 (pleckstrin homology like domain family A member 1)
- PIP (prolactin induced protein)
- PLIN2 (perilipin 2)
- PLK2 (polo like kinase 2)
- PLPP3 (phospholipid phosphatase 3)
- POU2AF1 (POU class 2 homeobox associating factor 1)
- PPP1R3C (protein phosphatase 1 regulatory subunit 3C)
- PROM1 (prominin 1)
- RBP4 (retinol binding protein 4)
- RETREG2 (reticulophagy regulator family member 2)
- RNASET2 (ribonuclease T2)
- RRAGD (Ras related GTP binding D)
- S100P (S100 calcium binding protein P)
- SDC4 (syndecan 4)
- SELENOP (selenoprotein P)
- SEMA3C (semaphorin 3C)
- SERPINI1 (serpin family I member 1)
- SLC1A1 (solute carrier family 1 member 1)
- SOX9 (SRY-box transcription factor 9)
- SPAG4 (sperm associated antigen 4)
- SQSTM1 (sequestosome 1)
- TCFL5 (transcription factor like 5)
- TF (transferrin)
- TFRC (transferrin receptor)
- TPD52L1 (TPD52 like 1)
- TST (thiosulfate sulfurtransferase)
- UBE2J1 (ubiquitin conjugating enzyme E2 J1)
- VAMP8 (vesicle associated membrane protein 8)
- ZNF292 (zinc finger protein 292)
- ZNF423 (zinc finger protein 423)

Down-regulated or lower (45):
- FHL1 (four and a half LIM domains 1)
- SERPINE1 (serpin family E member 1)
- CCND2 (cyclin D2)
- KIF20A (kinesin family member 20A)
- PDLIM3 (PDZ and LIM domain 3)
- CD36 (CD36 molecule (CD36 blood group))
- CPM (carboxypeptidase M)
- TOP2A (DNA topoisomerase II alpha)
- CMAHP (cytidine monophospho-N-acetylneuraminic acid hydroxylase, pseudogene)
- PAK1 (p21 (RAC1) activated kinase 1)
- LRRC17 (leucine rich repeat containing 17)
- CELF2 (CUGBP Elav-like family member 2)
- MYB (MYB proto-oncogene, transcription factor)
- NEK2 (NIMA related kinase 2)
- ADH1B (alcohol dehydrogenase 1B (class I), beta polypeptide)
- GNG11 (G protein subunit gamma 11)
- HOPX (HOP homeobox)
- ERAP2 (endoplasmic reticulum aminopeptidase 2)
- MAPKAPK3 (MAPK activated protein kinase 3)
- RFC3 (replication factor C subunit 3)
- TFF3 (trefoil factor 3)
- NDRG2 (NDRG family member 2)
- F2R (coagulation factor II thrombin receptor)
- HLA-DRA (major histocompatibility complex, class II, DR alpha)
- SFRP1 (secreted frizzled related protein 1)
- ARHGDIB (Rho GDP dissociation inhibitor beta)
- C7 (complement C7)
- POLG2 (DNA polymerase gamma 2, accessory subunit)
- NUP85 (nucleoporin 85)
- LPIN2 (lipin 2)
- ASPN (asporin)
- ARG1 (arginase 1)
- STAT3 (signal transducer and activator of transcription 3)
- ZBTB16 (zinc finger and BTB domain containing 16)
- STMN1 (stathmin 1)
- IGF2BP3 (insulin like growth factor 2 mRNA binding protein 3)
- DMAC2L (distal membrane arm assembly component 2 like)
- DLGAP5 (DLG associated protein 5)
- ECI2 (enoyl-CoA delta isomerase 2)
- KIF14 (kinesin family member 14)
- CALD1 (caldesmon 1)
- NT5DC2 (5'-nucleotidase domain containing 2)
- ASPM (assembly factor for spindle microtubules)
- ZMYM2 (zinc finger MYM-type containing 2)
- MICAL2 (microtubule associated monooxygenase, calponin and LIM domain containing 2)
